GSE95077_5_v_4_amiloride_human
Homo sapiens, Harmonizome dataset RummaGEO Drug Perturbation Signatures

bm dm disease multiple myeloma cell line kms 12 treated untreated (dmso) vs jj tg disease plasma cell leukemia line jjn3 treated tg003 0.4 mm 24h (RummaGEO, )

Study: GSE95077
Link: https://rummageo.com/term-search?q=GSE95077
Set type: drug perturbation
Association: gene-drug perturbation associations by differential expression of gene following drug perturbation
Measurement: gene expression by RNA-seq

Increased expression (1534):
TFAP2A, CDC42EP4, PEX26, ARRDC3, HSDL1, KCTD15, CLIP4, MTHFD2L, CDK20, GCNT1, TGFBR2, SMIM12, CALN1, VMP1, DPEP3, CD200R1, SPECC1, PRG2, GGH, DRAM2, HEATR6, PIGM, CBLN2, YJU2B, RBM11,
GGA3, CNOT1, SGCB, CPE, PGM1, SERPINI1, SHROOM2, ACTN1, PVR, IGFBP7, PAFAH2, DUSP10, FZD8, UMAD1, RGS6, SPOCK3, ST3GAL6, PLPBP, HLA-DRB5, CLTC, RNASE1, MCUB, GON4L, SEC14L1, BAMBI,
ADAM8, SYNDIG1, GLB1L2, FAT1, STAT1, DCTD, GNL2, FAR2, EPDR1, USP43, AHRR, AMPD2, VAV3, ITGB7, COL24A1, CCDC57, B4GALT2, C1GALT1, DYNLL2, RIGI, SDK1, CASP1, HEG1, DYNC2H1, MTSS2,
MEOX2, ADAMTS17, CCDC102B, RRAGC, NEK6, BCL11B, CYP1B1, SDC2, DPEP2, TRAT1, NACC2, WHR1, ZNF76, KIFC3, OSBP2, NBPF14, STRADA, TIMP2, CYTH1, RNF11, EFR3A, MOCOS, ROBO1, FGF13, TTC23,
PPP1R3B, CSH2, LAPTM5, ZNF629, STON2, CYB5R5, VPS4A, RXRA, CPNE3, GFOD2, LRATD2, EFNB2, MYO1D, SYT12, SLC25A21, METAP2, FRMD4A, OGFOD3, OGFOD1, TAF15, ARPC5, ELL2, TNKS, COG1, BACE1,
TERF2IP, TRIQK, CCN2, DPYD, NDUFAF8, EVI2B, CDCA7L, PDPR, PLOD2, NDC80, CABLES1, MRC2, ABCC4, NBPF6, CCL20, TNFAIP3, EMB, DUSP4, BANK1, KLF15, GRIN2A, STEAP2, CCDC141, GPN2, PCDH20,
LATS2, RND3, ANKRD17, HMGN2, C21orf91, PLCH1, DDX28, GSTM3, CRISP3, SV2C, PDIA5, UBASH3B, WSB2, JAZF1, GAS2, NOTCH2, BRCA2, LY75-CD302, MMP24OS, ASB2, MIER2, SMG5, FYCO1, FOS, ZNF346,
SLC9A9, TCEAL4, FAM184B, WIPI2, CRYBG1, KIT, DPH1, OLFML2B, PCDH9, EPHA2, RHOH, PRTFDC1, LURAP1L, ALPK1, UNC13B, NPTX1, MACF1, FARP1, SATB2, SPRED2, ZDHHC8, ASH2L, PTRH2, MAPK1, NIPSNAP3A,
GAS1, AGAP1, BMP7, ZNF804A, H6PD, PGAP4, MRPS14, RFLNB, APOL3, DOK6, ADAM23, MOB3C, ST8SIA2, SOS1, TNFRSF14, IFTAP, WIPF1, CCDC137, EFNB1, UEVLD, C4A, GPM6B, PLEKHG4, MSRA, FAM241A,
PRPF40B, UTP4, GPR55, SFI1, FGFR1, CKB, PTP4A2, PCGF2, PTPN13, GALNT10, COL27A1, HSPA2, MMP9, KLF6, CCL5, ITM2A, PRICKLE2, ACSF3, CDC45, EIF2B3, GADD45A, RIBC2, CEBPA, ZFAND2A, DLC1,
AGO2, ABCA1, CYTH3, EPHA5, JAG2, POLR3GL, PRIMPOL, MACC1, DDAH2, GABARAPL2, DENND3, WARS2, PPIE, FMN1, CIAO2B, CASTOR2, POLR1F, CNTN1, SUPT4H1, LEF1, GJA3, ELAC2, UMPS, THNSL1, PPCS,
TBL1X, PPP1R15A, CPAMD8, RBM8A, CLDND1, MYCN, CDYL2, CRIM1, LACC1, HAP1, ACSL5, RNASET2, TK1, KRT17, IL6ST, PPP1R16B, TRIOBP, ANKRD22, BCAS3, MSI2, POU5F2, CHTF8, PDE7A, NMRAL1, MOV10,
FHOD1, RFX5, BTN2A2, GFOD1, TAFA2, MDC1, EVI2A, MTUS1, MAGI3, RNASEL, UBQLN4, PRAF2, KCTD13, ZFP36L1, PIAS3, TCN2, ATRNL1, ZNF518B, STAMBPL1, ZZEF1, GYG1, ADAMTS9, RB1, SYT10, FZD6,
ZNF785, CERS4, WDR7, ZNF256, MRPL1, DPYSL3, RANBP1, STOM, DYNLT5, CIBAR1, UIMC1, MMP12, PTPRF, ATP5PD, GTF2IRD2B, ITM2B, MVB12B, RORB, ERLIN2, GORASP1, UBAP2L, HS6ST2, TRPS1, RNASEH1, ZNF83,
UQCRH, CHD9, SEMA6D, PLEK, RPS6KA6, CDH2, AXIN2, INAFM2, SETD6, COG4, SCNN1B, PCSK6, AKTIP, CLIC5, MAP10, TMED9, ZNF233, RGS16, SLC39A6, KCNH5, BNC2, IL32, RPS6KA2, JAKMIP1, METTL23,
KLRF1, MYO1B, CDKL5, PDE4D, CHEK2, GRPEL1, TIPARP, TXNL4B, JMY, MMP13, VPS45, TSC22D3, CHN1, TNIP2, TTC39C, PDK4, TBC1D17, PRKCQ, SLC7A2, PER1, P3H1, MBNL1, ZSCAN12, XAF1, USP36,
ADGRE2, UBE2L6, JMJD6, TRADD, SCOC, CSRNP1, FAM174B, FBXO31, LGMN, ADAT1, TGIF1, HIF1A, HDAC9, CRKL, ATPAF1, GUCY1B1, THSD7A, WDR17, LMO4, JADE1, GABPB2, WSCD1, EIF3C, ZCCHC14, SAMD9L,
PRRG4, HERC6, KLHL31, IGF2BP2, DPY19L1, HLA-A, NBPF10, DAPK1, WWC3, ARAP2, NT5E, EPSTI1, INPP4A, AJAP1, GBE1, CPSF1, SNX18, BRD3OS, HLA-DMA, HSPA4L, ADAM28, MYO5A, TBC1D16, MYOF, PHLPP1,
TRAM1L1, ATP13A2, SESN2, WWP2, LIX1L, LPIN1, IL10RA, POLG2, HLA-DRA, RANBP10, ACKR3, STAT4, SGK1, TPBG, TENM3, PRDM8, EPHX2, NBPF20, SPSB1, MAP3K3, LTAP1, RAB27A, TPK1, PCDH18, CEACAM21,
H1-0, TSPAN5, GPBP1L1, SGSM2, FASN, NECTIN1, ZNF620, HS3ST3B1, ST6GALNAC2, KCNN3, TNFRSF1B, LAIR1, DPYSL2, F2RL3, NCAM2, PPIC, PKIA, MCTP1, KCNK5, ELOVL1, CES4A, SLIT3, KPNA2, TMEM94, RAI14,
FTO, ZNF778, CDC42SE2, EVL, C3orf80, IFIT5, CSDE1, PRAG1, PLSCR1, HLA-DRB3, RGS2, RTN4RL2, E2F4, SULF1, ASPNAT, KSR1, C1orf21, RBFOX2, MMP1, UAP1, NCDN, CCND2, RGS5, CRYBB1, CTBS,
ADCY9, TMSB15B, COL19A1, NAV2, SLC6A4, CTSC, GNAI3, HDHD5, NEDD4L, ITGAL, PHF11, EIF4A3, NRARP, CXADR, UBXN2B, ISL2, KLF9, COCH, TTR, SIGLEC7, RAB11FIP1, CTNND1, FCSK, KIF13A, MAGEA6,
DDX43, BHLHE22, P2RY1, GALM, CHD3, NUB1, PARD3, NUP54, RGS20, PMVK, PAFAH1B1, SLC40A1, USP40, ERI2, ROBO2, ST8SIA4, ZC3H12A, ANKRD65, B4GALT6, ZSWIM6, TUSC1, XK, RHPN1, CLIC2, RORA,
C17orf58, CYLD, SLCO5A1, MKS1, PALLD, SAMSN1, ZNF18, FANCA, TK2, FERMT1, KCNK13, SEC24D, ZNF276, ICA1, TCF25, SKIC2, ENKD1, TNS3, RPRM, TOP3B, BCL6, CDPF1, FMNL1, RNF19A, ATP5IF1,
ZNF516, DSEL, DENND5A, RNF4, NIP7, CSNK1D, CEP95, CD8B, WWC2, PEX39, POU4F1, NKD2, TOM1, FBF1, DUSP6, CLEC1B, GCDH, ATPAF2, YIPF1, C1orf216, ASAP2, AREG, SNX13, SGPP2, PRPF3,
HOMER1, RRAS2, TSPAN9, MID1IP1, GPR157, RRAD, ZNF382, KLF3, ZNF512B, OLIG2, CPNE4, SMCO4, EYA1, IDH2, OSBPL1A, SH2D4A, NFKBIZ, ANKRD27, AKR1A1, KCNK1, NRG2, NECAB1, USP6NL, IFIT3, CLDN1,
FAM107B, WDR45B, PHKB, CCDC169, RUNX1, ARID5A, CHSY3, TNRC6C, ORC6, PMP22, HOMER3, EIF4E3, ITFG1, GIMAP2, PPDPF, MEF2C, CA10, DNMT3A, HNF4G, DMAP1, SLC9A3, EPHA3, FRMD6, TNFRSF13B, CPXM1,
NRSN2, COQ9, CDH12, ELOVL6, SAMD12, SCARB2, PEX6, AKAP10, EID2B, INPP4B, MRPL24, LMNA, BEND4, ST3GAL1, METTL16, PTPRJ, ZIC2, KITLG, TMEM273, TRIM68, ATXN7L2, SLC35E2B, DEPP1, CD74, NUTF2,
CITED4, JCHAIN, PMAIP1, TTLL7, MOXD1, KLHL4, C6orf89, PHLDA1, TBX2, TLCD5, RPSA2, IMPACT, ARMCX5-GPRASP2, ZBTB37, HGSNAT, RBMS3, SPATA33, ELOVL4, RGS18, ZNF354C, ASPHD2, CYFIP1, WDFY3, KATNB1, DAB2,
ARHGAP10, BSDC1, CLSPN, MYOM2, GLUL, C8orf88, TTF2, P2RY10, HMX2, SPA17, BZW2, ANKFY1, KHDRBS3, TTC19, APELA, SMAD1, WWOX, SRR, PSMC5, DLG5, MSL3B, PRODH, PLK3, ITGB8, CAVIN1,
TNRC18, GNA12, PPFIBP1, PAG1, PARP4, LAPTM4B, WNT5B, PTPMT1, CXCL12, TCL1A, AHR, OTULINL, KIAA1217, OXLD1, FIP1L1, STEAP1, UNC13C, SLITRK4, PRDX5, HACD1, SLC38A3, GALNTL6, KCTD12, MGST1, ZNF223,
HMCN1, RERG, MBOAT1, UBA7, KAT2B, ADM2, DDX41, IKBKB, SORL1, HLA-DOA, COLGALT2, EXOC7, ZNF132, MAMLD1, PSMB10, DNM3, SEPTIN9, TXLNA, FAF1, PARP9, IRS2, TMEM59, INTS1, GPR27, NETO2,
MITF, MAU2, CSKMT, PPIL2, RBBP8, PSKH1, LIPI, TRIP10, ADGRE1, GALNT15, SLC25A20, DNAJC15, UTP3, EIF3B, PLCXD2, HECTD3, NDUFV2, RPA3, PDGFD, ETV1, HSD17B12, PON2, COPS3, MAGI2, HLA-E,
TMCC3, SLC45A4, CDHR1, NR3C1, ANKRD13C, MMP16, TWSG1, AGA, IRF2, ZBTB47, PARP14, NUAK1, CHRNA5, RBBP4, NDRG1, BTG3, BRD3, LAMP5, HLA-DQB2, GPR15, CYRIB, TERF2, ZSCAN9, REXO5, IGFBP4,
STAP2, AURKB, SNTB1, CSMD3, RUFY4, PROK2, RGPD1, NSUN4, LTBP1, MINDY1, PARP12, MARCKSL1, S100A8, FUCA1, SMG6, GPAT3, TRAM1, HIVEP1, KPNA6, MGST3, ASAH2B, SRPRA, SLC7A1, TLE1, CZIB,
NRCAM, PLEKHG4B, ATP10D, SPART, ABCC10, CNNM4, TDO2, FOXK1, SMIM14, GRK6, CD82, MTCL1, PSMG3, MTHFSD, P4HB, EDC4, THEM5, PARP8, SHCBP1, SLC26A11, PLS3, GCSAM, HLA-DQA1, TTC17, DDIT4L,
EIF2AK2, TSR1, TPT1, OLIG1, GRIK4, HMGN5, SCLY, EPHA4, OAF, TRIM6-TRIM34, RTCB, TRIM21, MYO6, SUGCT, BIRC3, MAPRE2, TLR4, SDAD1, PLA1A, FAM171A1, NUDT11, NDNF, LPXN, STRIP1, NFIX,
SPRY2, NCKAP1, GNPDA2, TCEANC2, RHOBTB1, ADAMTS1, LRRC1, RFESD, CD8B2, DAGLB, CLEC7A, CCZ1B, RASSF4, FABP5, GPD2, WDTC1, PDZRN4, GNG12, CADPS2, ENOSF1, CYTH2, SMAP2, LHPP, CENPN, C8orf48,
LRP3, DCAKD, VPS28, ARHGAP21, TUBB2B, PSMA8, RCBTB2, RASGEF1B, LONRF3, RIMBP2, AMZ2, KIAA1549L, NRXN1, PRMT6, HSBP1, DNPEP, ITGA8, LPAR1, ATXN1L, ARHGAP18, MBTPS1, ATF5, COX19, RFLNA, NTRK3,
MCTP2, ACSL1, MAML2, RBBP9, STK32B, CCDC152, WDR77, SERBP1, CC2D1A, FOXP2, SULF2, CARD6, F13A1, RFFL, SRP68, MAP2K6, CRY1, POLR2C, NRIP1, C8orf82, IGF1, WDR3, G3BP2, NMU, ADAM9,
TENT5A, TRIM44, HLTF, CDC42BPA, ARHGEF26, GSTT1, SERPINB8, KHDRBS2, ARL4C, MYO18B, SP140L, MRM2, F2R, CCL3L1, VIM, THEMIS, FGGY, SNAI2, SDC1, NUDT12, UBE2QL1, ZDHHC4, APP, MPHOSPH6, DOCK4,
ADARB1, ACOXL, GULP1, TRIM16, ADAP1, LIPG, TTC12, RAPGEF2, EHHADH, SHROOM3, FRMD4B, FUCA2, CENPT, CTDSPL, ACTA2, ALKBH3, SMPDL3A, YARS1, LRRK2, FOXJ3, SVIP, CECR2, CTHRC1, MAST2, PKP2,
TACC1, SOX4, CCR1, APOBEC3G, CPQ, MPRIP, SIRAL1, CDK14, KLF5, CRYBA2, CNTNAP1, APOL6, RAD50, MRPL36, GSTM2, OXR1, GPR150, RPS6KB1, DNAI4, PPM1F, PTGER4, PTPRK, KCNJ4, ANKRD29, CYBRD1,
FAM111B, STEAP1B, MATK, GNB4, NEXMIF, B4GALT7, AGO1, SPRED1, SERPINA6, FAT4, PRDM13, TBX3, FAM13A, TMEM64, RBM43, MACROD2, GUCY1A1, SYNGR2, ARHGAP17, CMPK1, CPED1, PIGL, PROC, AP1G1, TNFSF9,
KDM5B, GOSR2, IGSF10, DDO, TANGO2, NUDT7, CHRNA3, BTBD3, TLR1, KLHDC4, BLZF1, CYBB, FBXL7, UNC5D, FAM168A, GABRB2, NDUFS4, RGS1, TP53BP2, PPP1R21, FNBP1L, SCN3A, WDFY2, RGPD2, SEPSECS,
ERAP1, ZKSCAN7, FYN, ZNF880, POLR3C, YBX1, SETD9, ZNF155, ANKRD11, C2CD2, ANK3, IGFBPL1, GRSF1, AUTS2, TMTC2, RASSF1, TPRG1L, NOTCH2NLB, SYT1, BOLA1, PDGFC, PRKCB, JPT1, IL10, ZMYM1,
DOCK9, DDX19A, RNLS, RECQL5, IGFBP3, HRH2, ZNF239, RWDD2B, ARMCX5, TMEM106B, DHFR2, KIF16B, RAD51C, FOXO3, COG8, GFI1, OXCT1, GPRASP1, RPP25, JAKMIP2, GLT1D1, MMP17, METTL25B, CCDC47, MAN2A1,
GABRP, TMEM132E, MMRN1, RPL17-C18orf32, NPL, TOP3A, TTYH1, LEPROT, ASAP1, DNAJC13, TRIM48, NEIL2, DHX38, BCHE, WASF2, TRIM5, ENC1, HLA-F, SLCO4C1, ASMTL, ARHGAP24, ETNPPL, F2RL1, CMTM1, JAK3,
FA2H, CTSB, SGCE, MLF1, STMN1, TMPRSS11A, TAF1C, CCNI2, COXFA4, NIBAN1, PRKAR1A, BCL2L13, GATB, TXNDC17, ENPP7, TAX1BP3, EGLN3, GINS2, SPRY4, SETDB1, RNF19B, AP1B1, MRPS7, NLGN1, HDX,
GINS4, ABCA5, SLCO4A1, ARFGAP3, TMEM255A, TP73, PPARGC1A, IFIH1, MPZ, CARD16, BHLHE40, GPAT4, MICU3, CDKN2C, CEP15, GREM2, TCIRG1, EIF2AK1, PRDX1, LENG9, MOCS2, PMS2, CASP4, COMMD8, CD247,
RTL10, DRC4, HIC1, TBC1D3K, MFHAS1, RIPK1, TMEM192, LOC102724428, CXXC4, PCDH7, ANKRD23, DDX60L, FAM169A, COLEC12, LOC102724560, FER, DUS2, NOB1, C11orf71, RBL2, PRDM5, NPNT, CPOX, PARM1, HFE,
SYNJ2BP, PIGW, KCTD2, PINX1, BTF3L4, CTSO, MORC1, FTSJ3, SLAIN2, AFMID, TNFRSF21, MAML3, ANKRD12, C1R, HENMT1, CYB561D1, MYOC, SUSD5, TRIM7, TIGIT, SZT2, IPO13, SUGP2, EXT2, C3orf52,
TOP1MT, CNKSR3, SH3RF1, NUP88, PCDH10, GRIA4, TBC1D30, BCL2L11, GPC6, ACCS, MCM3, PRPF38A, UNC5C, NECTIN3, ARHGAP6, BCAS2, UGT8, GJA1, DOC2B, CNTN5, CUL7, ANXA2R, ISL1, NUP85, GJB2,
TRANK1, NPIPB12, PRKCA, ZC2HC1A, MCC, TMEM86B, FAAP100, CENPB, COMMD5, APBA2, ADGRB3, ZFHX3, SNCA, CHSY1, TTYH2, COLEC11, CCT6B, BTG2, CLEC9A, SGSH, NCKIPSD, KRTCAP2, MAFG, SAFB2, APOL1,
CYTIP, LACTB2, RIC8B, CCDC14, TP63, CCNE2, CPVL, WHRN, MUTYH, ADCY8, LAYN, BCR, KCTD21, ZNF841, NPLOC4, MRPL45, STBD1, AMOTL1, HLA-DRB1, PLXNA1, TMEM51, ABTB2, CIAPIN1, ITGB5, CENPU,
GAA, OTUB2, NKX1-2, LAD1, DEPDC7, POU2AF3, PLA2G4A, GLIS1, RMI2, FBN1, ZNF879, SQSTM1, ZNF234, CD96, CTXN3, TAF13, CYB5D2, DOCK5, DNAJC1, IL1RAP, SIRT7, TJP2, MAF, ANKRD50, FMNL3,
ALCAM, SYBU, TMSB4X, CKLF, CACNA1D, NRP2, TESC, PGK2, HEXB, RTN4RL1, L3MBTL4, CYSTM1, GATA2, RHOBTB3, GRB14, GABRA3, SNAP29, CA8, SELENOW, DDX5, SLITRK5, SLC7A6, SLC13A3, DENND2D, CREBRF,
IQGAP3, FUT8, H2AC11, RAPGEF5, ANKRD30A, IL7, WLS, PAGE5, CDC20, GPAT2, SMIM3, NALF2, RIOK3, MBD1, CXCL6, USB1, SH3YL1, ACAD10, IKZF2, C4orf50, RUMY3, SH3RF3, CGREF1, FERMT2, ZSWIM7,
RFTN1, DIAPH2, TBCK, UST, MED15, H3C7, CHODL, GLRB, ZEB2, NLGN4X, EXOSC6, AK4, SPG7, EGFL7, TBX15, LGALS3, P2RY8, TEAD4, YBX3, DCAF6, MVP, CKLF-CMTM1, STARD13, EVA1B, DHRS3,
ST3GAL3, FKBP5, SERPINB9, PCTP, VWDE, TNPO2, NAT9, MAN2C1, CBR3, CD48, SMARCA1, NBPF4, REEP5, HLA-DPA1, LZTR1, ANKRD33B, GABARAPL1, TLL1, SLC4A4, MRPS6, SLC25A46, HERC5, GPRASP2, LRIG1, ERI1,
UBD, SAMD9, FBXL2, LGALS8, ZCCHC2, POLR2J3, ZFTRAF1, PLXDC2, SELENOS, TXNDC12, FAM193B, ZNF577, SELENOT, EMP2, LRP1B, STX8, P4HA2, DYNC1LI2, CNTLN, RBP1, NASP, ZIC1, IL2RG, N4BP1, TYK2,
ARMC1, GPRIN1, GPR37, ASXL3, GALNT11, PF4V1, S1PR2, SCAF1, ARL4A

Decreased expression (757):
WAS, RHOF, STXBP6, CYP27B1, ZNF728, EDEM1, GLI1, BMPR1A, ST6GALNAC4, TSPYL1, PAQR6, NUDT4, ABHD2, UGT2A1, RASGRP2, OGDH, IMPA2, LRRC34, URGCP, MICAL1, HOXA4, TNFRSF1A, CSF2RB, SLC25A5, PPM1H,
WASL, NUSAP1, ZNF486, TMBIM4, CELSR2, DOCK2, UBAP2, GRB10, CHST10, ARHGEF10L, TFDP1, FASTKD4, PDIA3, KPNB1, IL5RA, QSER1, TIPE1, PDCD4, EVC2, DMXL2, RNF43, PANK1, STPG1, MAGEA3, MKLN1,
ZDHHC14, DAPP1, GM2A, PPM1M, PITPNA, PPFIBP2, DENND5B, CAMK2N2, PRKD3, ORC5, NOL4L, POLR3K, CBX7, DIS3L, LAMTOR4, HSD17B4, VOPP1, GOLIM4, IGF2BP3, APH1B, CCDC120, SEMA4A, PRR5, MEN1, SETD3,
GALNT6, CLIP2, TLCD1, MCAM, ITPR3, BCOR, RPS6KA5, AIF1L, AKNA, BRI3BP, PRRT4, TBC1D10C, GAGE12C, CTAG2, MTPN, IL12RB2, JDP2, NEK8, ETS1, DNAH1, PPP3CC, SET, CNKSR2, PRNP, GTSF1,
TSPYL5, MAPK13, CD300A, PODXL, CDC42EP1, ANGPT1, CAV1, MEI1, WDFY4, STK32C, GPX7, GPHN, SNTA1, GPR176, ADCK2, PMEPA1, YY1, IKZF1, ACACB, PASD1, AQP3, IL6R, BTK, ITPK1, ERCC6L,
PLCD1, RMND5A, SLC25A29, FAM78A, ST6GALNAC6, CD53, IRF4, STAT5A, RCAN3, ATP2B4, CTDSPL2, IRF2BP2, ARHGEF3, PPP1R9B, ATAD3C, CTSZ, TRIM9, CTSH, HSP90B1, FOXM1, S100A10, CSK, CDK4, TSTD1, TMT1B,
MAP4K1, SEPTIN1, MRPS24, NXT2, ZNF534, CNN2, FAABTP, HOXA6, FAM149A, GATM, SLA2, SYNGR3, QPCT, TMEM8B, DICER1, SEPTIN14, TNFRSF11A, SLCO3A1, PGRMC1, NPTXR, DDTL, SPINT1, CIB2, BICDL1, LCN10,
TRIM24, PUS7, PTGES3, MAP3K21, MGMT, TMED4, NXPH4, PHLDB1, SVIL, CAPN2, MCM7, DFFA, RCOR1, SCRN1, TMBIM1, EIF5AL1, GRK2, OSBPL10, CCT7, TDP1, ATP5MF, IL21R, TBKBP1, CNRIP1, BLVRB,
TAC4, OR8G5, PLD4, NUP98, CUL4A, PDK2, OAS2, PHB2, CSAG1, PCBD1, TAB2, CUL2, SPTBN1, CYB5R2, HAUS7, IDS, ALDH1B1, ITGB2, WEE1, ALDH2, ABLIM1, GTF3C4, KIAA1958, POGLUT3, SPINT2,
CYSLTR1, STMP1, STOML2, CHAMP1, IFNLR1, DIXDC1, FBXO41, DNMBP, CRK, SLC71A2, UPP1, TXNRD3, TSPAN33, PHC1, TRIP6, NEO1, RGS19, RFX7, ANKS6, FBXW8, POU2F2, CYP11A1, CALU, GEMIN4, SOX5,
IFT27, ABCD1, SPNS1, TCF7, ARHGAP15, WDR76, ARPC1A, YWHAE, CEP128, PACSIN3, C9orf78, DTX1, STEAP3, FAM184A, ZYX, BLNK, DDAH1, MTMR1, LINGO3, DNAJC14, PSMB5, TMEM178B, BROX, SEMA4F, PIK3CG,
SYPL1, RHOQ, FTL, DENND6B, LBHD1, B4GAT1, IQSEC3, ARHGEF40, DOCK11, KCNK6, ELOVL3, PDIA4, GDAP1, FSTL3, MTA1, KIF5B, CALCOCO2, SLC30A4, SPATA20, OVOL1, TEX19, KATNAL1, RNF187, NCOA7, POLD2,
NIBAN2, PPP3R1, LRP11, UCP2, TUBB4A, CCNY, YKT6, ZAP70, SPIRE2, NME4, STXBP1, SH3GLB2, NFATC4, TRERF1, HAPLN3, SEM1, SIGIRR, PLSCR3, KCNC4, SH3D19, CDK13, FPGS, ZFHX4, ATP2A2, CPPED1,
CASP2, DDR1, CARS2, C1orf198, WNK2, MBNL3, SLC16A13, TRAK1, TEX9, B4GALT5, RAB42, EML2, KRABD3, FKBP11, CST3, UPF3A, MARCKS, REL, HRK, GRK3, PRKG1, GSTP1, MAGEF1, PTPRA, ARAP3,
SFXN2, SEPTIN3, SPAG6, PKIG, CLTA, HOXA5, CD40, LDLRAD2, CFAP47, PRSS2, PRKCD, EHBP1L1, UTRN, MSANTD3, RITA1, PARVG, TBX21, NABP2, KMT2E, IRF5, NANOS3, CBX1, SLC33A2, MSRB1, DPP8,
PYGL, ANXA11, RAP1GAP, ITPRIPL1, DYNC1I1, ANXA2, MAGEH1, TNFRSF10A, RALGPS2, SPOCK2, NCKAP1L, DHRS7, EIF2AK4, CHST14, SLC22A15, ARHGAP27, ARF5, CD38, IRAG2, LOXL3, IFNGR2, TLE4, TIMP1, RAB15, PLAAT3,
NUP205, SSBP1, LMBR1, TM7SF3, FZD7, SYP, COL6A3, OPRL1, GAGE12D, CUX1, CHCHD10, CD52, UAP1L1, TNFRSF25, PRXL2C, ACSS2, MZB1, PTCH1, POLE3, OLFML2A, SCCPDH, TMEM119, PIGH, MTCL2, DOCK6,
IGSF8, TARBP1, TES, AP2A2, ARL2, ACAP1, SRSF9, GPSM3, CLN6, SIN3A, NAA11, NGFR, PRICKLE1, XPO1, TCAF1, BIN1, MFGE8, SUSD3, PIK3AP1, CLMN, GSR, PCBP1, AGAP2, EEIG1, RAB33B,
DMD, TNPO3, PRKD2, STK26, FOXN3, IVD, SND1, RNF103-CHMP3, COTL1, CD27, ARHGEF17, RPS4X, DAB2IP, SOCS2, EPOR, RPL35, TMED8, KRT8, CPSF4, NBPF3, SCRN2, SLTM, PSIP1, SASH3, TBX20,
PDLIM1, PGAP2, PDAP1, AHSA1, DISP2, TRAF4, NONO, CDC16, GDF7, LRG1, CSNK1E, KLF13, DPYSL4, SMYD3, PTK2B, TRABD2A, CDCA5, FGD2, ADD3, ITGA3, LPAR5, PITPNM2, GALNT12, HMGA1, SLC43A3,
HSPA5, RRBP1, ACY1, UBE2N, MYORG, DRC9, LTB, VAMP5, STK4, MYEF2, S100A6, LRRC3, PRRC2B, EVC, RPL9, NME2, BCORL1, PRKCZ, MAGEA12, PPP4R3A, IL2RB, NUP210, IFITM1, GAS6, HOXA3,
SAMHD1, TP53, CMBL, HHEX, MYO1F, PPP1R26, DMKN, ZBTB46, ANKRD40, BUB1B-PAK6, HOXB6, SWAP70, SORT1, ARHGDIB, ZNF556, ANO9, SLC12A9, FES, ZNF43, BCL7A, ANKLE1, SARM1, TSHZ1, TMEM9, ADGRB2,
ACTL8, RAB11FIP4, MARCHF9, STX3, PTPN6, IFITM2, MCFD2, PRPF8, P3H4, MAP3K9, RBMS2, CERCAM, CHD6, TXNRD1, LPCAT3, DOCK8, CKAP4, ARRB1, PDE9A, AP5B1, ARHGEF7, IPO5, RFPL4B, REPS1, VPS41,
TNFRSF10B, MAP4K4, KAT7, DDC, ZNF215, EPCAM, EHD4, CREB3L2, DNAJA1, STMN3, REEP4, DNAJC3, MEST, DDX56, CCND1, NPFFR2, BTBD6, SLC43A2, HINT3, RTF1, WDR72, NUCKS1, RPL36A, UBL4A, SRGAP2,
LMTK2, COQ8A, ADAMTS20, AKAP19, UTS2, SARDH, TFR2, PACS2, SNAI1, TARBP2, CD300LB, UNC13D, TFCP2L1, AKR1B1, GAGE12F, RNF113A, RPL7A, CNOT2, MYBL2, FAM120C, PHKA1, IFFO2, SMAD3, PKP3, LBR,
BHLHE41, SLC12A7, FCF1, STK24, RAD23B, RBM3, MED13L, LOC102724023, FCGRT, SEMA3D, SH2D3C, CPEB4, PARN, HSP90AA1, ACSS1, ZNF395, PAX5, CCDC88C, GGT7, PSMB7, KDM2B, CFAP92, KLHL14, TMTC4, IKBKE,
HOXC4, PRXL2A, SLC8B1, INPP5A, IFT57, PRX, RDX, CHMP7, TP53I11, C12orf75, PREX1, EPS8L2, ACY3, ALDH5A1, TTC39A, CDK18, H2AC25, DMTN, BATF, GNB2, TEAD1, SNRPN, SLC39A9, FIS1, PTPRE,
DIRAS1, SUDS3, B4GALT1, SLC68A1, PBX2, COPS6, JAKMIP3, H2AZ2, COA1, TUBGCP3, IFI16, RTKN, SELPLG, APOBEC3D, RAB14, MPP3, S100A4, ZNF275, TMPO, BAIAP2L1, ANP32B, JPT2, NXPE3, ANO10, QPRT,
SLC7A8, ZNF792, DDN, NLRC3, EXD2, TMEM52, MLLT11, ZNF347, TM9SF2, DENND1C, P2RX5, METTL2B, ARHGEF6, CHCHD3, ARL6IP1, AGPAT4, CTPS2, KIAA0040, PHB1, PSMC1, PAX9, MCF2L, CD9, NUP214, TDRD7,
SLC6A20, CROCC2, PSMC2, SKAP1, SHTN1, MYH10, FLNB, NUDCD3, PLCG2, OIP5, NLRP6, CD37, SLC5A6, CLIP1, ATP5MC1, ERH, ZNF394, ATP5MJ, BAG3, GAGE12H, TM7SF2, TNFRSF8, SSPN, ELF4, VRK1,
MLC1, FCHSD2, STIM1, HABP4, CENPV, WNT3, CTSS
